Organism: Homo sapiens
Source: CM4AI KOLF21J CRISPRi Gene Perturbation Atlas, Harmonizome

Up-regulated genes (226):
GUCY1A1, CDKL4, RIIAD1, NT5C1B, TRIM15, LRIG2, TECTB, CDK15, GPR85, MAGED4, CPA5, CATSPERZ, MORC1, EIF2B5, HLA-DQA1, GALP, MSMP, DUOX2, GPR78, CYBB, SCAMP1, SPAAR, MYADML2, P2RX6, SLC2A2,
KCNQ1, LOX, FPR1, ATP6V0D1, EFCAB10, KRT17, LIPN, SLC6A20, CLEC4A, MRPS27, DUSP26, EEF2, KLK3, PNMA5, TNFRSF9, CCDC154, MGAM2, FAM228A, ADGB, NPBWR1, MYMK, APOBEC3H, MYOC, SH3TC1, FOLR1,
SERPINA11, HOPX, RFC3, ADD1, FMO2, MYL10, CPHXL, C5orf52, IZUMO4, PCDHB7, TSSC4, EPHA6, GNG13, AKAIN1, SLC3A2, TMEM191B, MUC17, IFNL4, CGRRF1, OR4D5, DUSP15, UGT2B7, SSTR4, SFRP5, PRAP1,
MTNR1B, FOXR1, SMIM38, ZNF728, CFC1, SYNGR4, MS4A5, SERPINC1, OR10A4, IRAG2, F5, CXCR5, GPR62, ZNF488, MYO1G, LRRC53, RBFOX1, KRABD1, ZP2, ALDOB, PRDM16, SLC8A1, SERPINB8, CUL9, ZNF568,
MSX1, FUT6, SELL, UBQLNL, HTR2A, GJA9, ADRA1B, GJB7, GUCA1A, EIF2S3B, C11orf91, GATA6, SLC38A8, NR1I3, CD70, SP6, TECRL, KCNC4, SLC17A3, IDI2, ISL2, OR2J2, SP100, UGT2B10, SECTM1,
TRAPPC8, ACY3, GAD2, GPR158, CABCOCO1, SERPINA12, B4GALNT2, F2RL2, ANKRD30A, AKNA, PTGIS, TMEM33, SHE, KLRK1, GPD1, COX7A1, MYBPC3, TRIM50, TEX19, TRIM77, DEFB108B, CD177, NELFCD, FUT5, RPSA2,
TAS2R43, BCS1L, ANK3, PSTPIP1, CHRM1, PROP1, RUFY1, LOC124900192, SPDYE9, FAM9C, TMEM176A, OR52H1, CDK20, PRB4, MYH7, SLC25A52, GYS2, TFAP2A, BLK, NLRP6, C8G, NOTCH2NLA, LVRN, TMEM185A, IHO1,
PRSS33, ITPKA, KCNA6, C1QTNF9B, CHST2, RNF7, COMP, GOLGA8A, TRIM74, CDKN2A, NRAP, PPP2R2B, HNF1A, MPG, LAMA1, TMEM217, PPP1R3G, DYNC2I1, CGB7, PLA2G1B, LGALS14, C10orf120, KCTD20, KIF4B, C1orf105,
SLC22A13, KRTAP5-9, TNFRSF6B, SIGLECL1, MYPN, UPB1, IL17REL, DQX1, FGL2, SLC28A2, LOC124903372, KIAA1755, NRROS, OR8A1, HHIPL2, ZBTB14, PTH2, MBOAT4, TMEM270, OR56B1, CLDN2, C1orf146, ATF2, UPK3BL2, TENT5D,
ABCB8

Silenced gene: ZBTB7A
